Organism: Homo sapiens
Source: Enrichr library LINCS L1000 Chem Pert
Set type: genes differentially expressed after treatment with a drug or compound
Resource: https://clue.io/

Up-regulated or higher (17):
- ACAA1 (acetyl-CoA acyltransferase 1)
- ALDOB (aldolase, fructose-bisphosphate B)
- AMZ2 (archaelysin family metallopeptidase 2)
- B3GALT1 (beta-1,3-galactosyltransferase 1)
- BATF (basic leucine zipper ATF-like transcription factor)
- CDHR1 (cadherin related family member 1)
- CMKLR1 (chemerin chemokine-like receptor 1)
- ERGIC3 (ERGIC and golgi 3)
- ERLIN1 (ER lipid raft associated 1)
- FN1 (fibronectin 1)
- MBNL2 (muscleblind like splicing regulator 2)
- NAXD (NAD(P)HX dehydratase)
- PLEKHH3 (pleckstrin homology, MyTH4 and FERM domain containing H3)
- PTK2B (protein tyrosine kinase 2 beta)
- SYNGR3 (synaptogyrin 3)
- TSPAN3 (tetraspanin 3)
- USP14 (ubiquitin specific peptidase 14)

Down-regulated or lower (7):
CDKN1A, CEP164, FOSL2, GPATCH8, IFT81, PPP1R17, PPP2R5D

Set: CPC017 MCF7 6H-piceatannol-10.0
